Set: Factors Jointly Regulate Epidermal GSE114529 1
Species: Homo sapiens
Database: Enrichr library RNAseq Automatic GEO Signatures Human
Study: GSE114529
Set type: genes differentially expressed between conditions of a GEO RNA-seq study

Up-regulated or higher (250):
SLC9A8, CIPC, TM7SF3, FAM231D, AL590235.1, RP11-795F19.5, ALG11, FYB1, ZBTB43, LYG2, GCH1, RPS6KL1, IFT27, AC021106.1, HCAR3, NUTM2D, LPXN, TSPAN14, CTB-102L5.4, AL354822.1, SLC13A3, ALPK3, TGFBI, MTND1P3, FOLR3,
BRINP1, IL32, NATD1, KLHL35, CSF1, DISC1, MTATP6P1, ORAI3, ICAM1, HPS1, RP11-454L9.2, RNF43, RP11-295K3.1, MT-ND4, IVNS1ABP, ZNHIT6, UBN2, TAF13, ADAMTS15, STOX2, GLYR1, AGBL3, CYP4V2, NLRC4, SORT1,
NIPAL4, MAPK8IP3, ALS2, SEC31B, COL11A2, CCDC73, PLEKHH1, LACTB, EYA3, MT-ND3, SLC41A2, TRIM21, TRAF3IP3, RABL2A, MT-ATP6, NDUFAF1, KCND3, C6orf141, CD68, ATAD3B, CPO, NME1-NME2, VSIG1, ANOS1, NKX3-1,
GSTO1, SYNRG, ACOX1, TNFAIP1, KLHL31, ATG14, GBA1, REP15, MT-ND4L, HSPA1B, CTNS, ACSM6, FBXW10B, LCE1C, FAM120C, PEDS1, GAB2, KIF26B, XXBAC-BPG111L9.8, FLCN, HSD3B7, PEPD, ENTPD7, STAT6, DEPP1,
SYT15, DNAJB6, SPMAP1, SOD2, DBT, MEX3B, RNF112, CCNDBP1, BMF, BEX2, SGPP2, PRSS37, TCTA, CSMD2, OSTM1, ADCK1, NCBP3, NEDD4L, TECTA, MT-ATP8, DUSP3, KRT75, TTC38, MT-ND2, TAF7L,
CEACAM19, SACK1F, TMTC1, NTN5, CYP2E1, MMP15, ARHGAP6, CYBA, PCDH12, PROX1, GPNMB, ZNF268, TTPAL, ADCY1, ITGA5, MCCC1, PLA2G15, ZDHHC11, BTBD18, MCTP1, N4BP2L1, JMJD6, NKD1, SLC6A16, CYFIP2,
RIPK3, CYP2A7, KCNAB2, FNIP1, CDS2, OVGP1, TP53INP2, SLC38A7, ENTPD3, ATP2A1, HCAR2, ACER2, AC069368.3, VPS50, DCTN5, MAP3K9, MYO18A, COL5A1, PIK3C3, ZNF117, RRAGD, NRCAM, RP11-309L24.4, VN1R1, SLC36A1,
CYP2C8, DCHS1, YAF2, RRAGB, SUGT1, ATP6V0A1, RASA4, S100A6, ATP6V1B2, ZBTB10, PRMT2IP, GAN, SLC51A, MT-ND5, TMEM38A, INA, SYT7, MEIOC, CTSB, IGSF9B, HSPA1A, SLC35G2, CRYM, SLC9C1, BEX4,
MEF2B, ANKDD1A, GPAT4, ASMTL, PAPPA, MT-ND6, SMIM10L2A, SOX4, RBM25, MIMS2, NACC2, SH3PXD2A, GNMT, XPNPEP3, CYP2A6, PSORS1C1, PARP12, SERPINB2, KMT2D, MT-CO2, CYP2F1, SQSTM1, GOLGA7B, MARCHF6, PRMT6,
MTND4P12, ZFYVE26, NDRG4, OXCT2, RAB11FIP4, WDR37, CD99L2, TMBIM1, RP11-288H12.3, ATG16L2, SHC2, PRXL2A, NLGN3, CHPF2, CD101, SLC46A3, DHRS3, CTF1, PROB1, YJEFN3, RNASE7, DENND1C, ADHFE1, UCP3, TCP10L

Down-regulated or lower (250):
A2ML1, ACADM, ACOX3, ACSS2, ADAM9, ADAMTS6, ADAT1, ADGRG6, ADGRL3, ADM2, ALDH1L2, ANKFY1, ANPEP, ANXA6, ANXA8, AOX1, AQP3, ARHGDIB, ARRDC3, ASNS, ATF4, ATP12A, ATP6V1E2, AXL, BCAT1,
BCHE, BLTP2, C12orf75, C1RL, CCN2, CDH1, CDH3, CDH4, CEP290, CGREF1, CHAC1, CHSY3, CIB2, CKB, CKS1B, CLIC3, CNPY3, COL12A1, COL4A2, COL8A1, COQ2, CRABP2, CSPG4, CTH, CTNNAL1,
CTSV, CXCL11, DARS2, DDIT4, DHTKD1, DIAPH3, DNAH5, DNAJC8, DPYSL2, ECM1, EDN1, EEF1B2, EFEMP1, EFS, EIF3C, EIF5, ELP2, EPGN, EPSTI1, ERRFI1, ETHE1, ETV4, FAM107B, FAM167A, FANCI,
FBLN1, FBN2, FGFR3, FHL1, FLG, FST, FTSJ3, FUCA2, GALNT5, GAPDH, GJB2, GJB6, GLUL, GNAS, GOLGA8A, GPR153, GPRC5A, H1-1, H1-2, H1-3, H1-4, H2AC13, H2AC16, H2AC19, H2AC20,
H2AC21, H2AC6, H2AC7, H2AC8, H2BC10, H2BC11, H2BC13, H2BC15, H2BC17, H2BC18, H2BC21, H2BC3, H2BC4, H2BC5, H2BC6, H2BC7, H2BC8, H3C1, H3C10, H3C11, H3C14, H3C15, H3C3, H3C6, H3C7,
H4C1, H4C11, H4C14, H4C3, H4C5, H4C6, H4C8, HAUS4, HNRNPL, HYAL1, IGFBP4, INSYN2B, JDP2, KIF14, KLK8, KRT1, KRT13, KRT24, KRT4, KRT6C, LAMB1, LBHD1, LCN2, LGALS1, LGALS3BP,
LMAN2L, LOC102724560, LRRC20, LRRC75A, LTB4R, LYPD3, MAGED2, MALL, MAN2B1, MAP1A, MAP1B, MAP6, MAPK10, MARCKSL1, MARS1, MASTL, MDK, MEGF8, MMP2, MMP28, MRC2, MTHFD2, MTMR4, MYH15, NCAPD2,
NHSL1, NID2, NME1, NME2, NME4, NR2F2, NTM, PCDHGA12, PDIA4, PEG10, PHACTR3, PHGDH, PIGV, PLA2G4E, PLAC1, PLAT, PPL, PRDM1, PREPL, PRIMPOL, PROM2, PSAT1, PTPN13, PYCR1, RACGAP1,
RBCK1, RFC1, RHOBTB2, RP1-34B20.21, RP11-456N14.6, RPLP0, RPS3, RPS4Y1, RPSA, RPTN, S100A8, S100A9, S1PR1, SACK1C, SAE1, SARS2, SCARA3, SEMA3D, SH3KBP1, SHMT2, SLC1A5, SLC24A1, SLC2A4RG, SLC7A11, SLC8A1,
SMARCA1, SMC2, SMOC1, SPINK5, SPRR2D, SSR4, STC2, STN1, SYT8, TENM3, TGM1, TGM2, THBS2, THBS3, THRAP3, TNFRSF21, TP53, TRNP1, TSC22D3, TXNRD1, VIM, XDH, XPOT, ZFP90, ZMYND8
